Organism: Homo sapiens
Source: Harmonizome dataset CMAP Signatures of Differentially Expressed Genes for Small Molecules
Set type: small molecule perturbation
Association: gene-small molecule associations by differential expression of gene following small molecule perturbation
Measurement: gene expression by microarray

Increased expression (100):
TPD52L1 RPL13P5 CREB3 MARCKS FIG4 HTATSF1 ACP6 ENO2 STN1 INPP4B KDM5A FGFR1 MMP2 GCH1 HCAR3 PCNX2 TUSC2 ATP6V1A CD59 PCGF2 PCSK7 CR1 PLS1 F11R CACYBP
TPBG HDAC5 TSPAN13 GPSM3 CCS BMAL1 CANT1 CYLD ASMTL LMAN2L FEZ1 DSE CAST GPR65 RRAGD RABAC1 JUN AGFG1 QPCT MAN1A1 ELMO2 PDE4DIP PTX3 AGRP FUCA1
NME7 MARK4 SHFL TBC1D9 NCOA3 PDE6D FAM13A DAAM1 CX3CR1 DPYD NMRK1 PRKAR2B PLEKHA5 JRKL PPP1R16B LAD1 PTK2 EPAS1 ECI2 SRD5A1 DHRS1 TUFT1 ABI2 TMT1A BCL6
LTA4H ADD3 GABRA4 CYP1B1 TMEM158 ID2 HTT CCSER2 DYRK3 HECTD3 WDR48 PRDM2 ST3GAL5 EVI5 IFI16 SAT1 STXBP1 CCL20 EPS8 ITGAM SWAP70 MCL1 AMIGO2 AHR TPM1

Decreased expression (98):
ABHD18, ACTR8, ADI1, ALPK1, ARFGAP2, ATP8B1, BDH1, CAD, CAMTA2, CARD9, CBFA2T3, CBS, CDC23, CEND1, CER1, CHAC1, CIDEB, CISH, CNOT6, CNPY3, DDX21, DDX54, EIF4EBP1, FAM50B, FAM53B,
FAN1, FMNL1, GALNS, GATAD2A, GCN1, GGTLC1, GPR27, GRAMD4, GUSBP3, IFRD2, INO80D, IRF2BP1, ITGAL, KAT2A, KIAA0894, KLHL21, LARP1, LRP5L, MAPK12, MATK, MBOAT2, MOGS, MRPS27, MTM1, MTREX,
MUC3A, NHEJ1, NUCB2, PAK1IP1, PEMT, PES1, PIP5K1C, PNRC1, PODNL1, POTEKP, PRMT3, PTGES2, PTPRCAP, PUS7, PWP2, PYCR1, RESF1, RNF44, RPL23AP32, SCO2, SEH1L, SLC25A22, SLC39A4, SLC43A1, SLC5A6,
SMARCB1, SNHG3, SNX17, SPAG7, SPON2, STEAP3, SUZ12P1, TBL3, TEFM, TERT, TIMCC, TLN1, TOP2B, TPCN1, UBE2NL, USP5, UTP20, WASHC5, WDR74, WDR82, XPOT, YJU2B, ZNF282

Set: trichostatin A-1561
